# Salicylic acid_HT-29

Organism: Homo sapiens
Source: Harmonizome dataset Tahoe Therapeutics Tahoe 100M Perturbation Atlas
Set type: drug perturbation
Association: gene-drug perturbation associations by differential expression of gene following drug perturbation
Measurement: gene expression by RNA-seq

Salicylic acid perturbation in HT-29 cell line (Tahoe Therapeutics)

Increased expression (100):
INTS6, EXT1, HSP90B1, ADARB1, SMAD3, HSPA5, ZSWIM6, CTBP2, ERRFI1, ATXN1, HIVEP2, DNAJC3, VCL, LARP1B, VEGFA, HYOU1, ABTB2, FNDC3B, PPP1R15A, TUFT1, PDLIM5, LMO7, MCL1, SPTAN1, P4HB,
DST, CEMIP2, CTNNA1, SEMA4A, NEDD4L, PLEC, HNRNPA2B1, MBNL2, POF1B, APLP2, TNFRSF21, PDIA4, SLC9D1, SPTBN1, EPS8L1, GCNT3, HM13, GFPT1, TLE4, GBE1, GOLGB1, UTRN, BTBD9, SAMD4A, EGFR,
HOMER1, MYH9, RABGEF1, AEBP2, SEL1L, SNTB1, KDM6A, PRR5L, HERPUD1, ARHGAP23, RUNX1, TTC3, MACF1, HIVEP1, SLC9A1, SND1, PCCA, ARIH1, PGM3, RTN3, NEBL, FAM107B, CCNYL1, AGR2, PTGES2,
SEC24D, PMM2, RASEF, CRIM1, IGF2BP2, PPP6R3, EIF4B, MYOF, KIZ, CNOT12, AFF1, PIK3R3, AHNAK, HSPA8, CYP3A5, PDIA6, ATF6, NUCB2, DNHD1, COPA, LRRC23, TRAPPC9, PDIA5, UBAP2, NABP1

Decreased expression (100):
GAPDH, PABPC1, TPT1, TMSB10, PTMA, LOC102724023, FTL, NDRG1, S100A6, PLAUR, ITPKC, ACTG1, RPS6, LYZ, SLC12A2, RPS19, B4GALT5, ANXA2, CD55, RPLP1, ATP1B1, KRT19, FTH1, EPS8, TXNRD1,
ID1, S100A10, GARS1, LAMA4, RAB7A, RPLP0, WASF2, RPL23, RPS21, RPS24, SERPINA1, B2M, HMGA1, RPS16, TM4SF4, RPL12, LMNA, BAIAP2L1, ACTN4, EGR1, NAMPT, RPL11, MYL12B, RPS5, RPL18,
EZR, RAD21, ELF3, NUCKS1, JUP, LRRFIP1, ZMYND8, PTPN12, RPL34, PGK1, MUC5AC, RPL9, SPINT2, ST14, NECTIN2, PTK2, SCD, RPS11, MKI67, DIAPH2, LOC112694756, RPLP2, JUN, TPI1, RPS3,
TAGLN2, CLDN4, CBX3, ARL5B, CD2AP, KLF3, KLF6, RPS8, ANKRD12, ZFP36, CNRIP1, TRIB1, FRY, KLK10, RNF24, STK24, ESYT2, YWHAZ, RPL8, KLF10, ITGA6, EPCAM, CENPF, POMP, HMGB1
